# CRCGN014_HEPG2_3H:A04

Organism: Homo sapiens
Source: Harmonizome dataset Carcinogenome Chemical Perturbation Carcinogenicity Signatures
Set type: small molecule perturbation
Association: gene-small molecule perturbation associations by differential expression of gene following small molecule perturbation
Measurement: gene expression by L1000 assay

UnTrt perturbation at 3 h in HEPG2 (Carcinogenome)

Increased expression (25):
- CYCS (cytochrome c, somatic)
- MAP7 (microtubule associated protein 7)
- KCNK1 (potassium two pore domain channel subfamily K member 1)
- AMDHD2 (amidohydrolase domain containing 2)
- MAMLD1 (mastermind like domain containing 1)
- CHMP6 (charged multivesicular body protein 6)
- CIAO3 (cytosolic iron-sulfur assembly component 3)
- CXCL2 (C-X-C motif chemokine ligand 2)
- PRKCH (protein kinase C eta)
- GPATCH8 (G-patch domain containing 8)
- SFTPB (surfactant protein B)
- MEST (mesoderm specific transcript)
- PEX11A (peroxisomal biogenesis factor 11 alpha)
- VPS28 (VPS28 subunit of ESCRT-I)
- ATP11B (ATPase phospholipid transporting 11B (putative))
- CCDC85B (coiled-coil domain containing 85B)
- STIMATE (STIM activating enhancer)
- ABCC5 (ATP binding cassette subfamily C member 5)
- KIF14 (kinesin family member 14)
- NR3C1 (nuclear receptor subfamily 3 group C member 1)
- STAP2 (signal transducing adaptor family member 2)
- TIAM1 (TIAM Rac1 associated GEF 1)
- STXBP2 (syntaxin binding protein 2)
- PACSIN3 (protein kinase C and casein kinase substrate in neurons 3)
- EZH2 (enhancer of zeste 2 polycomb repressive complex 2 subunit)

Decreased expression (12):
- ANKRD10 (ankyrin repeat domain 10)
- OXA1L (OXA1L mitochondrial inner membrane insertase)
- IARS2 (isoleucyl-tRNA synthetase 2, mitochondrial)
- CASP7 (caspase 7)
- THAP11 (THAP domain containing 11)
- DNAJC15 (DnaJ heat shock protein family (Hsp40) member C15)
- NRIP1 (nuclear receptor interacting protein 1)
- GTPBP8 (GTP binding protein 8)
- EDEM1 (ER degradation enhancing alpha-mannosidase like protein 1)
- HMOX1 (heme oxygenase 1)
- ZNF274 (zinc finger protein 274)
- HLA-DMA (major histocompatibility complex, class II, DM alpha)
